Amyotrophic Divergence Grade Involvement GSE161199 1
Homo sapiens, Enrichr library RNAseq Automatic GEO Signatures Human

Study: GSE161199
Set type: genes differentially expressed between conditions of a GEO RNA-seq study

Up-regulated or higher (250):
NBN, TRAFD1, NPIPB6, GPM6A, SRBD1, HSPA7, MYH9, PTGER2, PPP1R21, MFSD1, CEP19, IGF2R, OSTF1, RP3-370M22.8, ANO5, LMAN2L, JAK2, NLRC4, GOLGA8N, GLT1D1, TLN1, PPP3CA, SLC8A1, SIPA1L2, KRABD2,
CD226, MYZAP, ZNF396, COG4, FCGR1A, LIMS1, DMXL2, KRCC1, TNFSF10, PAOX, LHFPL2, GIMAP8, RALB, GPD1L, ETFA, ME1, GZMA, CD300A, NELFB, KCNE3, HCK, IFIT3, STEAP4, DNAJC25-GNG10, GRAMD4,
NME3, RAB37, CAPN2, NPL, SETDB2, SNX10, SMIM14, ASGR1, NCOA4, LRRK2, GNG10, TNFRSF8, ZNF133, MAP2K6, DPYD, FGF23, RAB32, AC093616.4, ROCK2, HSD17B4, ZNF404, VAV1, HLA-F, DUSP22, YIF1A,
ARFIP1, NPM1P27, STAT1, VWA5A, FCGR1BP, PPM1H, CTBP2, IFI6, F13A1, DCAF10, PKD1P5, PSMB10, ARPC1B, KLRC4-KLRK1, MCTP1, TAX1BP3, PSMB9, GSN, MAN1A1, GBP1, GCA, RGL1, TRADD, AIFM3, P2RX7,
SPRED1, ARHGAP18, PEX6, MNDA, PDGFD, AC006486.9, MARCO, SCLT1, NSFP1, IRAG1, GK, IRAK4, APOL2, SMCO4, TMSB4X, ABHD3, BRI3BP, NRDC, IFIT2, FAM47E-STBD1, FZD1, GBP3, S100A4, HFE, RIGI,
COQ5, GSDMD, STK11, BAZ2B, NDUFAF1, ARSD, SAP30, DDX60, HEATR5A, SMIM11, IGSF6, LRRCC1, RP11-162P23.2, CARD9, IPMK, PLXNC1, TALDO1, FCHO2, LYST, NMNAT3, VNN2, MEFV, UNC45A, DSC2, FARS2,
MTUS1, IQGAP1, ANXA4, OPLAH, PSENEN, TYMP, RP11-362F19.2, CLEC4E, SLC38A10, DDX10P1, ITGA9, KCTD9P1, HLA-E, IMPA2, APOBEC3A, PRKAR2B, PKP2, EPHB2, MBOAT1, HK3, SLC1A7, EHBP1L1, CD163, PYGL, APAF1,
KIF13B, PKHD1L1, AC025335.1, UTRN, CACNA2D3, DCAF12, SLC35B3, PLEKHJ1, TBCB, KLF6, XRCC4, NOXA1, LPCAT2, ADGRE1, MVP, AC018755.18, GNG11, DOCK5, SPX, PSTPIP2, FES, FGD4, STRADB, FMNL2, TECPR2,
SLC66A3, HSPA6, MICU3, SLFN12, CDKN1C, FBH1, ENDOD1, GATB, FCGR3A, FAM13A, GALK1, TMEM250, ANTXR2, CLCN3, MAP3K5, PLLP, OAZ1, RSPH3, RAB24, RENBP, TRIM34, ST8SIA6, CCDC88B, CCDC170, SLC15A4,
MYL6, RP11-597D13.7, ATP8B4, RNF144B, USP32, NLRP12, NIBAN1, SNAP23, CLEC1B, EPSTI1, ATPSCKMT, RSAD2, OSTM1, GIMAP1-GIMAP5, C10orf105, NCAPG, RPL7AP64, LYL1, DDX60L, TDRD6, IQGAP2, CORO1C, TNFSF13B, HELZ2, POU5F1B

Down-regulated or lower (250):
ABLIM1, ACSM3, ADAM28, ALG11, AMER1, AMZ1, ANTXRLP1, ARHGAP8, ARHGEF5, ARID5B, AS3MT, ATF5, ATXN7, AXIN2, B3GNT7, B4GALT4, BACH2, BCL7A, BCL7B, BCORP1, BTBD18, BUD23, C6orf136, CACNA1F, CASZ1,
CCDC162P, CCR7, CD19, CD200, CD7, CD79A, CENPV, CFAP36, CH17-5A7.1, CHTOP, CLCF1, CLN5, CNKSR2, CNTD1, COBLL1, COL6A1, CRTC2, CRYBB2P1, CS, CTC-479C5.12, CTD-2017C7.3, CXCR5, CXorf65, DAZAP2, DCAF16,
DCAF5, DMAP1, DMTF1, DNAJA4, DTX1, DTX4, DUSP14, DUSP16, E2F5, EBF1, EEIG1, EGR1, EGR3, EIF3CL, ERVK3-1, FADS3, FAM117B, FCMR, FLNB, FOXJ2, FOXO1, FOXP1, FXYD7, FYB2, GATA3,
GEMIN4, GEN1, GGA2, GNA12, GORASP2, GPATCH4, GRAPL, GRM2, HACD3, HHLA1, HIC1, HIC2, HNRNPA1P49, HYI, IGHD, IGHM, IKZF5, IL1B, KAT6B, KCND1, KCNQ5, KDM5D, KLF3, KLF7, KRT18P7,
LEPROTL1, LY6G5B, MADD, MAGED1, MAP3K9, MAPK1IP1L, MAT2A, MBNL2, MED9, MEF2D, MFGE8, MRPL3, MRPL37P1, MRPS18A, MS4A1, MSI2, MSL2, MTERF4, MTSS2, MYRF, N4BP3, NAA60, NAA80, NACA, NCR3LG1,
NFATC1, NFATC3, NIPAL4, NLGN3, NOP9, NRCAM, NUDT13, OR7E38P, OTUD7A, OXA1L, P2RY10, PABPC1, PALM2AKAP2, PATZ1, PAX5, PDE1B, PDPR, PIGT, PIK3C2B, PIP5K1A, PLEKHG1, PMEPA1, PRDM2, PRDM7, PRKY,
PROSER1, PRR3, QRICH1, RASA4CP, RFX7, RGS13, RLIMP1, RNF38, RNPS1, RP11-234A1.1, RP11-274B21.2, RP11-677N16.1, RP11-949J7.8, RP13-1056D16.2, RP5-1187M17.10, RPL28, RPL29, RPRD1B, RPS16, RUBCNL, RUNX3, S1PR1, SATB1, SDR42E1, SEC24B,
SEPTIN7P2, SETD1A, SIMC1, SLC35D4, SLC38A12, SLC41A1, SLC5A6, SMARCD1, SMARCE1, SMN1, SMPD4, SNRPC, SNU13, SOX12, SPATA2, SPOCK2, SRRT, STAG3, STAP1, STX1A, SUPT4H1, SUSD4, SUV39H1, TAB2, TAF4B,
TCAF2, TCERG1, TCF20, TCF4, TCF7, TENT4A, TESPA1, TGIF2-RAB5IF, THRA, TIMM10B, TLE1, TLE5, TMEM25, TMEM39A, TNFRSF13C, TNFRSF21, TRAF3IP2, TRAF4, TRBV29-1, TSHZ1, TSLIG3A, TSPYL4, TTC19, TXLNGY, U2AF1L4,
URM1, USF3, USP11, USP42, USP9Y, UTY, VEGFB, WASH5P, ZBED2, ZBTB39, ZBTB4, ZFP91, ZKSCAN2, ZKSCAN8, ZNF275, ZNF469, ZNF552, ZNF571, ZNF586, ZNF600, ZNF746, ZNF764, ZNF777, ZNF821, ZNF827
